Gene list: Hydroxyurea-59 mg/kg in Saline-Rat-Liver-1d
Species: Rattus norvegicus
Database: Enrichr library DrugMatrix
Set type: genes differentially expressed in rat or human cells and tissues after a compound
Resource: https://ntp.niehs.nih.gov/drugmatrix/

Up-regulated or higher (398):
Cth, Rcl1, Ddx6, Hmgcs1, Os9, Gadd45a, Stradb, Ldha, Rpl29, Abhd2, Ap2m1, Itih3, C5h1orf50, Lrp1, Apoc1, Cpn1, Fth1, Atp6v1c1, Cfl1, Cnpy3, Gucy1b2, Slco2b1, Osgin1, Serpina3n, Rps10,
Uqcrc2, Gne, Nop53, Mrps5, Vdac3, Spcs3, Slc25a30, Wsb2, Gamt, Gmppa, Kynu, Srsf5, Acta2, Nherf1, Vegfa, Cnppd1, Tmt1a, Slc10a1, Dus1l, C3, Snw1, Otc, Pon1, Smpd1, Stat2,
Arg1, Apcs, Rps6, Swi5, Eef2, Atp5f1d, Snx3, Aldh3a2, Plpp2, Dpys, Vps33b, Glul, Tm9sf2, Slc38a3, Adtrp, Eci3, Mrpl43, A2m, Aspg, Lamp1, Jade1, Hspb8, Ctsd, Acsl1, Depp1,
Use1, Lipc, Tpt1, Nit1, Sult1a1, Slc25a10, Acp2, Ca5a, Mst1, Srrm2, Cox5a, P4hb, Ahcy, Fcna, Cdc42, Cideb, RGD1565157, Dazap1, RT1-Da, Acadm, Psmb7, Rnf10, Cuta, Plcg1, Tmbim6,
Lypla2, Rps19, Ivd, Hspa5, Hsd17b2, Zfp36l1, Apoa1, Serping1, Nptn, Cxcl9, Slc66a2, Ei24, Slc16a1, Echs1, Il6st, Rpsa, Sumo3, Fcgrt, Ccdc47, Psmb3, Txnip, Stard10, Cfi, Strn4, Pgam1,
Cpb2, Hmgn1, Plg, Cdh1, Rrp7a, Rack1, Mobp, Cyp51, Guk1, Pttg1ip, Pmm2, Kcna2, Ghdc, Serp1, Trir, Masp2, Creg1, Msmo1, Wbp2, Cxhxorf38, Cyp2e1, Slc22a1, Adipor2, Nsdhl, Asic3,
Cyp4f6, Macroh2a1, Pdia4, Uso1, Cisd3, Gnmt, Lcat, Rab11a, Cdv3l1, Rpl10a, Timm8a1, Ctbp1, Fbxw5, Cbs, Ces1e, Gdi2, Serpina10, Aox1, Vps51, Rmnd5a, Cops4, Degs1, Shmt2, Macrod1, Mgst1,
Lman2l, C1qb, Myd88, Bri3, Serpind1, Slc34a2, Tmem183a, Tagln2, Adi1, Zfand6, Rbbp7, Stbd1, Reln, Rrbp1, Cxcl1, Slc27a2, Csrp1, LOC100910973, Hmg20b, Cldn3, Gckr, Tprg1l, Retsat, Slc40a1, Abcc6,
Nt5e, Acads, Stat3, Lamp2, Tln1, Cebpa, Dctpp1, Anapc2, Ccl5, Etf1, RGD1561181, Mgmt, Kdelr2, Fbxo7, Cp, Psma5, Furin, Polg, Cyp2c6, Mpst, Gda, Ptgis, Gjb1, Acaa2, Sparc,
Dcxr, Acox2, Mtarc2, Rai14, Lrrc57, Dgat2, Npm1, Atp5mc3, Nr1h3, Emc3, Hmgb1, Cops9, Serpina11, C1h19orf12, Bmp1, Vtn, Prkd3, Ubr7, Ndufa3, Wbp1l, Adprs, Sigmar1, Ctsc, Bckdhb, Rnase4,
Decr1, Plbd2, Pnp, Osbpl9, Ndufs7, Map2k5, Nudcd1, Apoe, Timm10, Nsun2, Prdx2, Scaf11, Scarb1, Fam111a, Cpt1a, Gstm1, Commd5, Klkb1, Net1, Idi1, Ssna1, Gstt3, Palmd, Ftcd, Cd74,
Xylb, Rps11, Tnfrsf1a, Mgat4b, Calm3, Tram1, RGD1309362, Slc37a4, Cox7b, Trim27, C4bpb, Copz1, Dhtkd1, Klf9, Tmem14c, Tmub1, Rpl6, Slc2a2, Orm1, Atp5mc2, Itm2c, Rps17, Marchf6, Fgb, Mrfap1,
Abtb1, Tm4sf4, Pdia3, Selenbp1, Ctss, Ak3, Cyp1a2, Hp, Phlda3, Tgoln2, Timm13, Asgr1, Hdip1, Azgp1, Rps20, Acadvl, Fabp7, Tmem176a, Rpl39, Adh1c, Acadl, Rbis, Herpud1, Sephs2, Ephx1,
Stmn1, Rab29, Perp, Ppp2r1b, Coa5, Fh, Itih4, S100a9, Ibsp, Hao2, Slc6a13, Erlin1, Urah, Abcc2, Nfib, Npc2, Iars1, C13h1orf115, Hadhb, Slc22a7, Emc10, Fah, Adh4, Baat, Sod2,
C4bpa, Clu, Exosc4, Immt, Sptbn1, C1qc, Dusp3, Cpt2, Amacr, Dram2, Ubqln1, LOC679725, Akap4, F5, Acox1, Atg101, Comt, Sult1e1, Hexa, Sec11a, Nit2, Puf60, Katnbl1, Cxcl12, Atp5mc1,
RGD1565889, Akr1d1, Chmp5, Txndc15, Enpp2, Spp2, Sc5d, Canx, Arl5a, Myh9, Insig2, Igfbp3, Stt3b, Tmcc2, Samm50, C1qa, Arhgef7, Mapk14, Vdac2, Pigr, Fads1, Pgls, Psme4

Down-regulated or lower (202):
Aadac, Abcb11, Abcb6, Acly, Acsl4, Acss2, Adhfe1, Adora3, Akr1a1, Alad, Alas2, Alb, Ang, Apoa2, Apoa5, Tat, Atp5f1c, Atp5mf, Atp6v0b, Avpr1a, Banf1, Bkgd, Bsg, Btf3, Bzw1,
C9, Ca3, Cavin3, Ccl6, Cd14, Cd302, Cdo1, Ces1c, Chst10, Cisd1, Clcn1, Clpx, Cmbl, Cope, Cox18, Crem, Cyb5a, Cyp2a2, Cyp2c11, Cyp2c22, Cyp2f4, Cyp3a18, Cyp3a23-3a1, Cyp7a1, Dapk1,
Ddc, Dhrs1, Dmac1, Dnajc15, Uox, Dync1i2, Echdc1, Echdc2, Egfr, Eif2s2, Eif4g2, Ephx2, Esd, Ethe1, Faap24, Fahd2a, Fbxo9, Fetub, Fmo1, G0s2, G6pc1, Gbe1, Gc, Gck, Gldc,
Glod5, Glyatl2, Gnpnat1, Grpel1, Gsta2, Gsta3, Haao, Hacl1, Hmga2, Hrg, Hrk, Hsbp1, Hspe1, Inhbe, Isca2, Klf15, Kmo, Lage3, Ldhd, Lhpp, Llph-ps1, LOC120101643, Ltap1, Mat1a, Mat2b,
Mdh2, Mgat3, Mmp2, Mrpl16, Mrpl28, Mrpl42, Mrpl53, Mrps16, Mrps23, Mrps35, Mrps7, Msrb2, Mtarc1, Naxd, Ndufb10, Ndufb11, Ndufb5, Nipsnap3a, Nlgn2, Nme2, Nme3, Nomo1, Nptxr, Nr1h4, Nrbp2,
Nrep, Pabir1, Park7, Pccb, Pck1, Pecr, Pemt, Pfdn5, Pgrmc1, Phb2, Pip5k1c, Polr2i, Popdc2, Ppa1, Ppp1r3c, Ppp4r3a, Prdx1, Prdx4, Prodh1, Prph, Psma2, Psma4, Psma6, Psme1, Pth2r,
Pts, Pxmp2, Pyroxd2, Qprt, Rarres2, Rbp1, Reep6, Rnf128, Rpl10, Rpl12, Rpl23, Rps8, Rraga, Sar1b, Sars1, Scn4a, Scp2, Sdf2l1, Sdhb, Sdhd, Sds, Selenof, Selenop, Serpina3c, Serpina3m,
Sert1, Slc22a18, Slc35b4, Smad5, Sod1, Srd5a1, Stac3, Stmp1, SULT1C1, Sult2a1, Tacr1, Tars1, Tbca, Tent4b, Tfrc, Tmed7, Tmem205, Tmem97, Tsc22d1, Tsku, Tubb4b, Txn1, Txndc12, Ugp2, Vkorc1,
Wfdc2, Zfp354a
